# CPC014 HT29 6H-s1205-10.0

Organism: Homo sapiens
Source: Enrichr library LINCS L1000 Chem Pert
Set type: genes differentially expressed after treatment with a drug or compound
Resource: https://clue.io/

Up-regulated or higher (43):
- FOXM1 (forkhead box M1)
- AP2B1 (adaptor related protein complex 2 subunit beta 1)
- PPFIBP2 (PPFIB scaffold protein 2)
- ALDH4A1 (aldehyde dehydrogenase 4 family member A1)
- IFT81 (intraflagellar transport 81)
- CBLL1 (Cbl proto-oncogene like 1)
- NKAPD1 (NKAP domain containing 1)
- HUS1 (HUS1 checkpoint clamp component)
- KCNA3 (potassium voltage-gated channel subfamily A member 3)
- CCNC (cyclin C)
- CAPN9 (calpain 9)
- DOCK6 (dedicator of cytokinesis 6)
- NOS2 (nitric oxide synthase 2)
- INF2 (inverted formin 2)
- IL22RA1 (interleukin 22 receptor subunit alpha 1)
- MSX1 (msh homeobox 1)
- COX7C (cytochrome c oxidase subunit 7C)
- AGER (advanced glycosylation end-product specific receptor)
- HSPA1L (heat shock protein family A (Hsp70) member 1 like)
- COCH (cochlin)
- ZFAND5 (zinc finger AN1-type containing 5)
- DYNC1LI2 (dynein cytoplasmic 1 light intermediate chain 2)
- TGFB2 (transforming growth factor beta 2)
- NPAS2 (neuronal PAS domain protein 2)
- DPT (dermatopontin)
- HNRNPA3 (heterogeneous nuclear ribonucleoprotein A3)
- P2RY2 (purinergic receptor P2Y2)
- CA5BP1 (carbonic anhydrase 5B pseudogene 1)
- DYNC2LI1 (dynein cytoplasmic 2 light intermediate chain 1)
- F3 (coagulation factor III, tissue factor)
- IFNGR1 (interferon gamma receptor 1)
- PPFIBP1 (PPFIB scaffold protein 1)
- ZNF512B (zinc finger protein 512B)
- CHML (CHM like Rab escort protein)
- NOTCH2 (notch receptor 2)
- CPA2 (carboxypeptidase A2)
- ATP6V0A1 (ATPase H+ transporting V0 subunit a1)
- PPID (peptidylprolyl isomerase D)
- OLFML2B (olfactomedin like 2B)
- FGF18 (fibroblast growth factor 18)
- IFNW1 (interferon omega 1)
- CYP1A2 (cytochrome P450 family 1 subfamily A member 2)
- CDC14A (cell division cycle 14A)

Down-regulated or lower (148):
ABCA5 ABCA6 ABCD2 ABCF1 ABHD2 ADCY10 AFDN-DT AGRP AICDA AKR1B1 ALDOB ALOX12 ALX3 ALX4 AMDHD2 ANO2 ANXA5 AOX1 ARHGAP25 ARID4B ARID5B ARL1 ARPC2 ASB1 ASIC2
ATG9A ATP2B4 ATP2C1 ATP5MJ AUH AUP1 AURKA BAD BCR BFAR C2 C2CD2 CA4 CARMIL1 CASP3 CBR3 CCDC33 CCDC40 CCHCR1 CCL5 CCND3 CCT8 CD180 CD84 CD86
CENPM CEP83 CHI3L1 COL8A1 COPS7A CPD CREB3L1 CREBL2 CYBB CYP27B1 CYP3A5 DAXX DCP1A DDIT4 DDX19A DEGS1 DENR DEPDC5 DHRS2 DMAC2L DNAI2 DNAJA3 DOK5 DPP6 EDA
EDA2R EDNRB EED EGFR EHMT1 ESS2 FAM149B1 FAM153A FERMT2 FGFR2 FKBP4 FTCD G3BP1 GABRE GBX2 GJB1 GMDS GNA12 GRIN2C HAND2 HDAC6 HEBP1 HIKESHI HLTF HNRNPH2
HROB ICAM1 ICAM3 IFNA2 INPP1 JADE2 JMJD6 JPT2 KHDC4 KIF14 KLHL21 LHX1 METRN NALF2 NNT NPRL2 OXCT1 P4HTM PHGDH PLAAT1 PLCB3 PLXNA1 PPIL2 PRB1 PSMC6
PSMD10 PSMD2 PSPH PVRIG RAB3GAP1 RALA RHOV SGCB SH3BP5 SKIC2 SLC25A14 SMNDC1 SOX11 STAT3 STAT5B TCERG1 TFDP1 TIMP2 TMCO1 TOMM70 TP53BP1 USP14 ZNF586
